# Capivasertib_NCI-H23

Organism: Homo sapiens
Source: Harmonizome dataset Tahoe Therapeutics Tahoe 100M Perturbation Atlas
Set type: drug perturbation
Association: gene-drug perturbation associations by differential expression of gene following drug perturbation
Measurement: gene expression by RNA-seq

Capivasertib perturbation in NCI-H23 cell line (Tahoe Therapeutics)

Increased expression (100):
COPA ZCCHC7 HSPA5 PDE4D INTS6 ITPR2 CAMTA1 PRELID2 PPP6R3 HSP90B1 UBE2H PRKCE GFPT1 KDM2A AFF3 AEBP2 TAS2R14 RAD51B FBXO11 ERO1A ASH1L NUFIP2 KCNMA1 RAB1A NFAT5
MCL1 ERRFI1 WWOX ZFAND3 SND1 AGAP1 ATXN1 CANX HERC4 SEC31A MDGA2 ATXN2 KDM4B LRRC23 GON4L SCD ASXL1 AKAP9 ARIH1 EIF4G3 WNT2B NF1 TRA2A MBD5 SETD5
CAMKMT P4HB TMEM14B SHANK2 HOMER1 RERE HIVEP2 ZNF638 GOLGB1 EIF2AK3 MON2 PTPRN2 WNK1 FMNL2 FNIP1 RAB7A PYGL MTHFD1L PITPNC1 RSF1 MACF1 HELZ RABGEF1 SEPTIN2 PMM2
R3HDM2 HSPA8 MKLN1 RLF DCAF8 DIDO1 PATJ CUX1 COG6 ANO6 RSU1 SENP6 RICTOR CALU RPL37A ATF6 NDEL1 YBX3 LRCH3 ZSWIM6 GNB1 GPATCH2L HMGA2 ERC1 VPS13B

Decreased expression (100):
- TXNRD1 (thioredoxin reductase 1)
- TFPI2 (tissue factor pathway inhibitor 2)
- HSP90AB1 (heat shock protein 90 alpha family class B member 1)
- STAT1 (signal transducer and activator of transcription 1)
- PABPC1 (poly(A) binding protein cytoplasmic 1)
- UBC (ubiquitin C)
- VIM (vimentin)
- GRAMD1B (GRAM domain containing 1B)
- CALM2 (calmodulin 2)
- PHLDB2 (pleckstrin homology like domain family B member 2)
- PHLDA1 (pleckstrin homology like domain family A member 1)
- POTEF (POTE ankyrin domain family member F)
- TOP2A (DNA topoisomerase II alpha)
- TMSB10 (thymosin beta 10)
- NPM1 (nucleophosmin 1)
- PNPT1 (polyribonucleotide nucleotidyltransferase 1)
- ITGB1 (integrin subunit beta 1)
- TPI1 (triosephosphate isomerase 1)
- SMC4 (structural maintenance of chromosomes 4)
- RPS27A (ribosomal protein S27a)
- SRGAP1 (SLIT-ROBO Rho GTPase activating protein 1)
- CCDC91 (coiled-coil domain containing 91)
- KTN1 (kinectin 1)
- ZBTB20 (zinc finger and BTB domain containing 20)
- CENPF (centromere protein F)
- OSMR (oncostatin M receptor)
- SMURF2 (SMAD specific E3 ubiquitin protein ligase 2)
- EGR1 (early growth response 1)
- MKI67 (marker of proliferation Ki-67)
- ANP32E (acidic nuclear phosphoprotein 32 family member E)
- SLC38A2 (solute carrier family 38 member 2)
- KCNQ5 (potassium voltage-gated channel subfamily Q member 5)
- SINHCAF (SIN3-HDAC complex associated factor)
- KPNA4 (karyopherin subunit alpha 4)
- CHD4 (chromodomain helicase DNA binding protein 4)
- PRKDC (protein kinase, DNA-activated, catalytic subunit)
- AKAP12 (A-kinase anchoring protein 12)
- LDHB (lactate dehydrogenase B)
- DCBLD2 (discoidin, CUB and LCCL domain containing 2)
- GAPDH (glyceraldehyde-3-phosphate dehydrogenase)
- HNRNPU (heterogeneous nuclear ribonucleoprotein U)
- CCND1 (cyclin D1)
- SFPQ (splicing factor proline and glutamine rich)
- ACTG1 (actin gamma 1)
- CENPE (centromere protein E)
- SEMA3C (semaphorin 3C)
- ETS1 (ETS proto-oncogene 1, transcription factor)
- MYPN (myopalladin)
- PKM (pyruvate kinase M1/2)
- STC1 (stanniocalcin 1)
- YBX1 (Y-box binding protein 1)
- PLSCR1 (phospholipid scramblase 1)
- TUBA1B (tubulin alpha 1b)
- EIF4A1 (eukaryotic translation initiation factor 4A1)
- EEF2 (eukaryotic translation elongation factor 2)
- DLGAP5 (DLG associated protein 5)
- ARL6IP1 (ARL6 interacting reticulophagy regulator 1)
- RPL12 (ribosomal protein L12)
- RPL5 (ribosomal protein L5)
- XRCC5 (X-ray repair cross complementing 5)
- DDAH1 (dimethylarginine dimethylaminohydrolase 1)
- RTN4 (reticulon 4)
- MT2A (metallothionein 2A)
- TPX2 (TPX2 microtubule nucleation factor)
- MYL12A (myosin light chain 12A)
- ANKRD28 (ankyrin repeat domain 28)
- RAI1 (retinoic acid induced 1)
- KIF18B (kinesin family member 18B)
- CKAP2 (cytoskeleton associated protein 2)
- IFI6 (interferon alpha inducible protein 6)
- SET (SET nuclear proto-oncogene)
- EIF2AK2 (eukaryotic translation initiation factor 2 alpha kinase 2)
- MARCHF4 (membrane associated ring-CH-type finger 4)
- NCAPD2 (non-SMC condensin I complex subunit D2)
- AHNAK (AHNAK nucleoprotein)
- SON (SON DNA and RNA binding protein)
- MAP3K14 (mitogen-activated protein kinase kinase kinase 14)
- RIGI (RNA sensor RIG-I)
- TMPO (thymopoietin)
- ADAM9 (ADAM metallopeptidase domain 9)
- LATS2 (large tumor suppressor kinase 2)
- CD44 (CD44 molecule (IN blood group))
- KLHL5 (kelch like family member 5)
- NAP1L1 (nucleosome assembly protein 1 like 1)
- RRM2 (ribonucleotide reductase regulatory subunit M2)
- PHIP (PHIP subunit of CUL4-Ring ligase complex)
- PTMA (prothymosin alpha)
- RPL23 (ribosomal protein L23)
- RPLP1 (ribosomal protein lateral stalk subunit P1)
- ACTR2 (actin related protein 2)
- PLCB4 (phospholipase C beta 4)
- PRRC2C (proline rich coiled-coil 2C)
- SNX9 (sorting nexin 9)
- LUC7L3 (LUC7 like 3 pre-mRNA splicing factor)
- CSE1L (chromosome segregation 1 like)
- EZR (ezrin)
- SBF2 (SET binding factor 2)
- SYT1 (synaptotagmin 1)
- GPSM2 (G protein signaling modulator 2)
- KRT18 (keratin 18)
